Organism: Homo sapiens
Source: CM4AI KOLF21J CRISPRi Gene Perturbation Atlas, Harmonizome

Up-regulated genes (272):
ANXA1, HLA-DMB, C8orf90, PXT1, IRS2, ARX, LAPTM5, STYXL2, DCAF4L1, MYL10, RIIAD1, RAX, OLAH, TMIGD2, SERPINE3, SLC2A7, ANXA13, PRM1, SERINC4, HNF1A, TSPAN19, FIBIN, HPGDS, PASD1, DCDC2C,
GOLGA8N, SCML4, CFC1, TBXA2R, C5orf46, NUDT12, GCKR, ALPK2, PRCD, SACK1H, OR1R1, GARIN1A, ABCA4, LY6G6D, TUBB8, FADS6, SLC22A9, ZMYND15, USH2A, MS4A6E, CLEC4D, CFB, RHOXF2, CYP27B1, TACR2,
PADI6, ZSWIM2, APOB, UCP1, EPO, CARMIL3, LY96, NLRP14, PMEL, MAGEB1, MYOCD, ARHGAP20, TMEM39A, CFAP65, KCNC2, TMPRSS6, PPP1R3G, GPR61, KCNJ8, CLDN5, KLHL31, GALNT15, TAS2R19, NWD2, SLC2A2,
EXTL1, ANXA6, OR51M1, ELOVL3, QTRT2, GJB5, SCIN, GREP1, C20orf144, ASB10, PLCZ1, MIXL1, FUT5, SLC6A12, NR1I3, CXCR2, DEFB131B, TBX20, TTC29, TEX29, SMIM17, TGM5, DCAF12L2, TAS1R1, SLC27A5,
SYT6, TUBB2A, ABCA6, RIBC1, MGAT5B, SMUG1, ST6GALNAC2, ADRB2, TMEM236, SIGMAR1, FGF23, KCNE1, METTL14, SPOCK3, CLEC14A, DERPC, SPMIP1, OR1C1, NWD1, LRRC19, GPD1, NT5C1B, GABRR1, ITIH2, FAM81A,
PCDHA8, ZNF804A, PRSS41, PI16, CXCR5, KCNN1, C17orf107, ZNF341, PKHD1L1, POLD3, FBXO39, DYNLRB1, CD53, RHOC, SPATA9, NPAS3, ADRA1D, CCDC184, TIMP3, TECTA, PDE6D, SIGLEC7, IARS2, GCSAM, POLR1B,
B4GALNT1, TMED5, SUSD1, ITGA9, SPOCK2, TIE1, SEMG1, DUSP26, C19orf67, QTGAL, DNPEP, ISM2, GFRAL, NEUROD4, FUNDC2, GPC6, LRRC4C, TSKS, HS3ST6, NHLRC1, HPR, LBHD1, APOH, CHIT1, APP,
BARHL1, PIH1D2, DNAH12, ADAM29, SHC4, LY6G5C, IL1B, PTPRB, GDF7, PCDHB10, FATE1, TMPPE, GFAP, ABCC2, ZC2HC1B, OR2T8, EOMES, SMPD3, HRCT1, NCR3, NBPF15, LOXL4, FAM153A, GPR21, TGFBR2,
PLAAT2, OR10A5, TM4SF1, SH2D7, DMBX1, PRICKLE4, NOX1, MRC1, VCX3A, ARHGDIB, GON4L, HMX3, PXDC1, OPRL1, NEXN, IFFO1, SAMD15, SDF4, HMGB4, SAFB, SMIM45, NFE2, FMN1, C5orf52, CD68,
RGPD5, SNX16, ANKMY2, AWAT1, MT1X, GREB1, MUCL1, FAM50B, E2F3, SULT1A3, BRINP2, RTN4RL1, FAM186A, PGA5, CELF3, ACSM1, ZFP92, VWF, GOLGA6C, RIPPLY2, SNX20, CCNI2, PPP1R3B, ADD2, RNF111,
TUBA3D, SLC17A3, BOD1L2, CCDC83, ZNF20, CTAGE6, LYPD6, GPR20, GRK7, CNTNAP4, C2CD4B, PCDHB11, BOC, FGF17, HPCAL4, PHOSPHO1, BMP5, CIMIP4, KLHL33, CCDC198, C5AR2, NIN

Silenced gene: TBC1D17
